Organism: Homo sapiens
Source: Harmonizome dataset LINCS L1000 CMAP Signatures of Differentially Expressed Genes for Small Molecules
Set type: small molecule perturbation
Association: gene-small molecule associations by differential expression of gene following small molecule perturbation
Measurement: gene expression by L1000 assay

Increased expression (163):
1060P11.3, A2M, ACKR3, ADD3, ADH1B, ALB, ALDH5A1, ANGPTL2, ANPEP, AP3S1, APLP2, APOC2, AQP1, AQP9, ASAH1, ASPN, ATF3, ATP2B1, ATP6V1D, BBLN, C2, C6orf62, CADM1, CAMK2N1, CCL18,
CCL20, CCN1, CCN2, CD44, CD9, CES1, CFB, CH25H, CHI3L1, CLU, COL18A1, COL3A1, COL5A2, COL6A1, COL6A2, CPB1, CPE, CRTAP, CSRP2, CSTA, CTSB, CTSS, CXCL8, DST, E2F2,
ECM1, EGR1, EIF5A, ENPP2, EPHX1, FBP1, FGF13, FHL1, FN1, FOS, FOSB, GADD45A, GADD45B, GEM, GLUL, GM2A, GPNMB, GPR137B, GPX3, GRB14, GUCY1A1, GUCY1B1, H1-2, H2BC21, H2BC4,
H2BC8, H3C10, HACD3, HEY1, HSP90B1, ID3, IDS, IFI30, IFI6, IFITM1, IGFBP7, IL1R1, IL6, IL7R, JAM2, KLHL24, LAMP1, LAMP3, LGALS3, MAFB, MAN1A1, MAN1C1, MAN2B2, MDK, MEIS2,
METRN, MFAP2, MME, MMP9, MXRA7, NEBL, NR4A1, NTS, OPTN, PAM, PCBP2, PCP4, PDE1A, PDK4, PDP1, PECAM1, PFN2, PLD3, PLTP, PROS1, PSAP, RBP1, RCBTB1, REL, RELB,
RGS5, RHOQ, ROBO1, RRAGD, RSRP1, SAT1, SCPEP1, SDC2, SELENOP, SERPINA1, SERPINA3, SERPINF1, SFRP1, SFTPC, SH2D1A, SNHG32, SOX4, SPARC, SPARCL1, SPON2, STC1, TCF4, THY1, TIMP3, TRA2A,
TSPAN7, TTC3, TUSC3, TWIST1, UCP2, VDAC1, VEGFA, WASF3, WIF1, XIST, ZNF331, ZNF91, ZSCAN18

Decreased expression (55):
- PLAC8 (placenta associated 8)
- PDE4B (phosphodiesterase 4B)
- CCNA2 (cyclin A2)
- HSPA8 (heat shock protein family A (Hsp70) member 8)
- USO1 (USO1 vesicle transport factor)
- CEBPZ (CCAAT enhancer binding protein zeta)
- ABCE1 (ATP binding cassette subfamily E member 1)
- IVNS1ABP (influenza virus NS1A binding protein)
- CLTC (clathrin heavy chain)
- MRPL12 (mitochondrial ribosomal protein L12)
- RAB4A (RAB4A, member RAS oncogene family)
- PUF60 (poly(U) binding splicing factor 60)
- USP1 (ubiquitin specific peptidase 1)
- PRC1 (protein regulator of cytokinesis 1)
- KRT15 (keratin 15)
- AURKA (aurora kinase A)
- SUV39H1 (SUV39H1 histone lysine methyltransferase)
- LBR (lamin B receptor)
- POLE2 (DNA polymerase epsilon 2, accessory subunit)
- LSM6 (LSM6 homolog, U6 small nuclear RNA and mRNA degradation associated)
- XBP1 (X-box binding protein 1)
- USP7 (ubiquitin specific peptidase 7)
- NOL11 (nucleolar protein 11)
- MED1 (mediator complex subunit 1)
- C1orf116 (chromosome 1 open reading frame 116)
- NOC3L (NOC3 like DNA replication regulator)
- CASP7 (caspase 7)
- MKI67 (marker of proliferation Ki-67)
- SMC4 (structural maintenance of chromosomes 4)
- IRS2 (insulin receptor substrate 2)
- TYMS (thymidylate synthetase)
- GNA15 (G protein subunit alpha 15)
- H2AX (H2A.X variant histone)
- NMI (N-myc and STAT interactor)
- RCHY1 (ring finger and CHY zinc finger domain containing 1)
- KIF14 (kinesin family member 14)
- PSMD12 (proteasome 26S subunit, non-ATPase 12)
- PPP3CA (protein phosphatase 3 catalytic subunit alpha)
- AFF1 (ALF transcription elongation factor 1)
- CAB39 (calcium binding protein 39)
- TMEM97 (transmembrane protein 97)
- ADGRG6 (adhesion G protein-coupled receptor G6)
- HMGB2 (high mobility group box 2)
- ATP1B1 (ATPase Na+/K+ transporting subunit beta 1)
- EAPP (E2F associated phosphoprotein)
- HPGD (15-hydroxyprostaglandin dehydrogenase)
- PCNA (proliferating cell nuclear antigen)
- IMP3 (IMP U3 small nucleolar ribonucleoprotein 3)
- CANT1 (calcium activated nucleotidase 1)
- TOMM70 (translocase of outer mitochondrial membrane 70)
- TOP2A (DNA topoisomerase II alpha)
- SYNCRIP (synaptotagmin binding cytoplasmic RNA interacting protein)
- RGS2 (regulator of G protein signaling 2)
- CSTF1 (cleavage stimulation factor subunit 1)
- G3BP2 (G3BP stress granule assembly factor 2)

Gene list: BRD-K92571446_WZ-3105_HCC515_24_h_1.11_um
